Organism: Homo sapiens
Source: Enrichr library LINCS L1000 Chem Pert
Set type: genes differentially expressed after treatment with a drug or compound
Resource: https://clue.io/

Up-regulated or higher (60):
NPHS2, HIGD1B, ELAC2, FBL, SKP1, PKP3, MTMR7, HMBS, AKR1C2, NBR1, ZXDC, FERMT2, CCND2, PLEKHH3, ERLIN1, ATP6V0A1, GPER1, BIRC2, TAX1BP1, EDA, GTF2H3, SMC1A, CAPN10, MAP2K2, VWA7,
ZNF783, EBP, CHML, CAPN1, OXA1L, CALD1, NPHS1, PLPBP, ZNF821, RECK, ODR4, HK1, EI24, ADAM17, COPS8, MEIS3P1, P4HA2, STX1A, ZNF79, RAD50, CLEC4A, MRPL12, NTRK2, APIP, TP53BP1,
CA14, ZNHIT2, MSX1, NCR3, ANK1, DACT1, ZNHIT6, AK2, CHD5, CCKBR

Down-regulated or lower (31):
- MRPL19 (mitochondrial ribosomal protein L19)
- IFNA2 (interferon alpha 2)
- COBLL1 (cordon-bleu WH2 repeat protein like 1)
- AIP (AHR interacting HSP90 co-chaperone)
- ABHD2 (abhydrolase domain containing 2, acylglycerol lipase)
- AKR1B1 (aldo-keto reductase family 1 member B)
- MACF1 (microtubule actin crosslinking factor 1)
- PDE4DIP (phosphodiesterase 4D interacting protein)
- IL16 (interleukin 16)
- TCERG1 (transcription elongation regulator 1)
- CSRNP2 (cysteine and serine rich nuclear protein 2)
- CORIN (corin, serine peptidase)
- FKBP4 (FKBP prolyl isomerase 4)
- TNIP1 (TNFAIP3 interacting protein 1)
- AURKA (aurora kinase A)
- FHL1 (four and a half LIM domains 1)
- ATXN7L1 (ataxin 7 like 1)
- EED (embryonic ectoderm development)
- FGF14 (fibroblast growth factor 14)
- NPC1 (NPC intracellular cholesterol transporter 1)
- FTCD (formimidoyltransferase cyclodeaminase)
- ARF1 (ARF GTPase 1)
- ACOT7 (acyl-CoA thioesterase 7)
- PLXNA1 (plexin A1)
- ARHGAP35 (Rho GTPase activating protein 35)
- BMP1 (bone morphogenetic protein 1)
- SMNDC1 (survival motor neuron domain containing 1)
- AGFG2 (ArfGAP with FG repeats 2)
- FKBP1A (FKBP prolyl isomerase 1A)
- SH3BP5 (SH3 domain binding protein 5)
- DPP6 (dipeptidyl peptidase like 6)

Gene set: CPC016 HT29 6H-pi 828-10.0
